Gene set: 1-EBIO
Species: Homo sapiens
Database: Harmonizome dataset LINCS L1000 CMAP Chemical Perturbation Consensus Signatures
Set type: small molecule perturbation
Association: gene-small molecule associations by differential expression of gene following small molecule perturbation
Measurement: gene expression by L1000 assay

Increased expression (228):
PTPN1, KDM5B, IMPA2, CDKN1C, C2CD2L, LYVE1, GSTM2, BDH1, IRF8, RAD9A, VPS8, TSPAN13, RPS6KA2, PREP, SCPEP1, PAPSS2, NDUFS8, RPS6KB2, PDE6D, GPX3, CDK5, TNNC1, CIITA, RIMS3, L1CAM,
APPBP2, AGER, SEPTIN6, PCBP3, CRYZ, ACOT7, PDZD7, DIRAS3, POLB, ATP5IF1, B4GAT1, CCNA1, AKR1A1, AAMDC, GPC4, NPC2, UROS, HSDL2, AKTIP, GSTM1, ITM2A, ACYP1, TSPAN7, CEACAM21, DENND1C,
TMEM59, PPP2R5B, NDST3, CYP46A1, SSBP3, IFI30, VAMP3, HDAC3, ATP6AP1, MCCC1, FCHO1, SH3GL3, GVINP1, DNASE1L3, NTAN1, AP2S1, ALDH6A1, SELENOW, HSD17B4, PRKACA, NADSYN1, ELK1, SORT1, NDUFV1, SUCLG1,
SIGIRR, PPP2R5D, IFT20, ERP44, TSPAN3, TCAF1, SLC26A6, CYTH4, RMND5A, NRDC, ABCA8, TUBA1C, OSTF1, ICAM3, EZH2, SRP14, SMPD1, INSL3, KCTD12, OLFM1, PJA2, COX6C, KIF17, ABCA7, PPP1CA,
AMZ2, TMED2, SYN1, MAST3, ZNF672, CDIPT, LIN7B, MAOA, COG5, TMSB15A, EFCAB14, CDK2AP2, RAB4B, NAALAD2, ATP10B, ARPC2, ENPP2, IDH2, BLK, PRKCB, SAE1, LOC202181, ATP6AP2, P4HA2, MOAP1,
FABP1, FADS3, ZMYM6, TFRC, SUPT4H1, UNC119, KRT3, MEG3, EDEM2, MARCO, NOVA2, PCYOX1L, GH2, TIMP2, MARK4, ISCU, LZTS3, COX8A, TESK1, NMRK1, NHS, ASAP3, TOP6BL, CTSD, COG4,
COX5B, IFT27, PMM1, ETNK2, DDIT4, CTSV, MOSPD3, ATP10D, FANCA, GSTM4, SCML2, PITPNM1, SCGB1D1, APLP2, DCTN3, INTS8, CAMLG, GCDH, SDF2, TSEN34, CSHL1, NHERF1, ELMO2, EMD, PRR5L,
CDH13, GNS, RTL8C, GLO1, UQCRQ, COX6B1, FOXO4, SAC3D1, FASTK, COPG1, MRPL33, RBM4, YBX1, HABP4, NDRG4, GSTA4, SYNGR2, PLA2G15, TCEA2, GNAI2, TIE1, RABAC1, BST2, SCN2B, DHCR7,
ULBP2, CBX7, ADIPOR1, CAMK2G, TYRO3, KATNB1, TSC22D3, ATP13A2, TXNIP, IFI27, TNNI3, SPINK2, CREG1, CYB5A, ADAMTS7, PAPPA, NR0B2, TNNT2, GRHPR, ECI2, C9orf78, CLIC5, SEMA3G, SNX24, POLR2L,
KIAA0513, SLC25A23, HAGH

Decreased expression (246):
DUSP4, EPS8L1, FOSL1, RBM28, MYC, SCAF8, SETD6, KHNYN, CDC14B, HAS2, SLC25A6, NFKB1, PTPN12, PHLDA1, MRPS27, ZNHIT6, BCAR3, TRAF3, MEAK7, TRIM29, MCM7, UTP25, LTF, URB1, SOCS6,
ZNF33B, VANGL1, RBMX, DKC1, YJU2, ABCE1, GATAD1, MAK, MEIS2, MCM9, PPIF, C6orf15, SLC7A11, SRSF3, WEE1, SNUPN, WNT5B, LANCL2, MINPP1, EPHA2, CST1, DNAAF1, CBFB, PPP1R9A, ZHX2,
ZNF180, PPRC1, GNL3, SAV1, ZNF91, TRMT11, SETDB1, AGO2, OLAH, GRWD1, NPRL3, TMEM185B, DNAJC16, MAK16, LRP2, TRAF1, INSL4, MYO10, NAA15, MTPAP, NUP153, RCC1L, MRTO4, IL5RA, RAB36,
POLR1E, MCMBP, MRPS30, QRICH1, NOP14, PERP, CTCF, UMPS, ZIC4, LIG3, WDR82, KRT15, DCLRE1A, NCOA1, MEPCE, ETV4, NUBP1, FGF5, TWNK, GTF3C2, PPAN, TOE1, WDFY3, SACS, WTAP,
CAMK2N1, CST4, KEAP1, HHAT, POLR3E, ADNP, PDE4D, SLC19A1, DDIT3, SINHCAF, ZNF544, PLEKHS1, RELB, DDX47, NRN1, ZNF202, KRR1, PEX26, URB2, MTREX, TYMS, G6PC2, NAT10, ZNF112, TBL1X,
LDHB, TRRAP, CFAP45, CHST10, OXSR1, IQCH, ZNF93, LEF1, ATF1, KRAS, SFPQ, NFKBIE, UBE2C, ARHGAP24, UPK1B, CST8, OSBP2, RNF111, REL, TTC31, PITPNC1, CLCN5, USP12P1, KALRN, SARS2,
CYP24A1, RRN3, GATA1, TTC4, NUFIP1, PPP1R8, PFAS, DYRK1A, SMAD2, HNRNPD, CCN2, NOC3L, NUP62, WDR6, SRI, ABCB7, ZNF3, MRPL46, FGFR1, MRPL9, RUFY3, CUL4A, POLR1D, TNFAIP8, SH2D4A,
RELN, CEL, GABRG2, PUM3, NOP2, ETV5, EFS, PIP, PRSS23, PDE4C, SHLD2, ITGBL1, WBP11, TRIM13, LINC01565, CASD1, BMERB1, LARS2, PEX12, CEP350, PTRH2, UPK2, CRLF2, CA5B, SKI,
DNAJB12, IKBKB, C1RL, CDC42EP3, PEX7, UBIAD1, GPRC5A, TGIF1, BAG2, YAP1, CCDC91, HNRNPR, PSCA, GOLIM4, TOX3, RSL1D1, CCR7, DYM, WDR43, AMD1, DCP1A, FGF20, METTL1, DNMBP, LRP5L,
SPTLC3, CPPED1, DUSP5, NSMAF, FASTKD2, INTS14, TOGARAM1, TMC5, DIDO1, CSTF1, DIMT1, AP4M1, SYTL2, FHIT, ACTR8, BATF, REV3L, IGF2BP3, KIF18B, WDR3, TLK1
